Organism: Homo sapiens
Source: Enrichr library LINCS L1000 Chem Pert
Set type: genes differentially expressed after treatment with a drug or compound
Resource: https://clue.io/

Up-regulated or higher (149):
HOMER2, ARL2BP, FBXL12, TBC1D31, TAF1A, DNAJB4, ARID5B, GUF1, HIGD2A, FERRY3, CD244, C11orf71, TM4SF1, NPC1, ANKRD17, ADRA2A, ALDH1L1, FBXO9, BNC2, PRCP, ALDH3B2, ITGA4, CDH3, CBLL1, CEP76,
APOC1, CA14, GPR107, BCL2L14, ASRGL1, CCDC86, C1orf54, AGO2, CCR9, GLP2R, PTK2B, CDKN1C, CASP1, AKAP9, SPAG7, VWA7, ARIH1, JUN, PHKB, KIF5C, GCAT, GARRE1, LRPAP1, CYP51A1, FOXRED2,
DMWD, SLC14A2, ACTG1, PWP1, CHMP4A, S100A13, EMC7, CLDN7, LAP3, MNAT1, DDX28, FAM184A, CT62, ARID1A, APOE, CACNG5, HNF4G, ZWILCH, ERG, RASGRP2, ART1, CCND2, HS2ST1, CD93, C5,
CALU, DNAI2, CRBN, CEP104, EIF1AX, TAF4, ADCY2, NOS3, ARHGEF3, DPM2, ACKR4, EI24, PSMF1, GRTP1, AKAP8L, RAD51C, ELF5, EPOR, AQP1, ADH5, DNAH9, UBQLN2, IGHM, GZMA, SPEN,
MAIP1, TAX1BP1, ESR1, FAM149B1, CPD, EHD1, ABR, SMNDC1, P4HA2, UNC93B1, COL8A2, CFH, ATP1A1, HSPH1, ERLIN1, GABRB3, HSP90B1, GAA, ATP6V1D, REEP5, UBE2C, DCAF10, MELK, BSPRY, HLF,
DICER1, RAD50, C2CD5, ZNF586, HMGA2, CCL25, ALDH1B1, ANP32A, ALDH3A2, ATG10, BAX, ADRA2B, HSD17B11, ADCYAP1, FOXC2, FSHR, COPS7A, TMCO1, SYK, HIGD1B, DGCR11, AP2S1, CCND1, ALDOB

Down-regulated or lower (90):
ADAM17, ADCY1, ADCY9, ADO, AGGF1, AGK, AHCYL1, ANKRD26, ATG4A, BIRC2, BPIFA1, C11orf58, C1GALT1, CASP7, CDC16, CES3, CETP, CHST3, CIZ1, CLTA, CMA1, CNOT4, COL18A1, COPB2, COPS7B,
COX7C, DAB1, DBR1, DCAF6, DCPH1, DDX27, DDX3X, DEGS1, DKK3, DNASE2, DTX2, DUSP3, EED, EGFR, EHD2, EPS15, EPS8L2, ERAL1, EZR, FARSA, FERMT2, FH, FKBP1A, FOXG1, GAS7,
GATA2, GJB5, GRIN1, GZMK, HLA-DMA, HSD17B12, ID4, IDH1, IFNA14, IFT122, INTS3, KAZALD1, KIAA0509, KIF14, KNOP1, KPNA6, LDAH, LHX2, LINC01565, MAPKAPK2, MTERF3, NUS1P3, OGT, OR2W1, OR7A5,
PDLIM1, PYY, RECK, RFX5, RRN3, RSRP1, SCRN1, SLC35F6, SMC4, STAT3, STAT5B, STX4, TEAD3, TRIM2, YWHAH-AS1

Set: CPC006 PC3 6H-BRD-K25737009-40.0
